# CPC002 VCAP 24H-palda-10.0

Organism: Homo sapiens
Source: Enrichr library LINCS L1000 Chem Pert
Set type: genes differentially expressed after treatment with a drug or compound
Resource: https://clue.io/

Up-regulated or higher (153):
ASRGL1 CENPN BNC2 DNAL4 ALDH18A1 ADD3 JUN CD24 TFDP1 ESR1 CCDC25 CGGBP1 CD7 DYRK1B FOXG1 BMP1 MYLK ATXN7L1 EPOR DNAJC4 DEPDC1 FAM168B TMEM267 TEX41 NR0B1
BBLN C6orf62 CNTN1 GRN ANKRD12 JAK3 RNMT CCL25 ABCA1 EZH1 CCHCR1 ENSA RBM15B LYRM1 HCG4B DMWD SMC1A PRKAG2 HLA-DQB1 AMZ2 ADGRB1 CTF1 ERLIN1 HSD17B11 BAHD1
EPB41L2 GPX3 BABAM2 ALDOB GAPDH XBP1 ST6GALNAC2 ADH5 DICER1 CEP170 MVB12B CCND1 HSPH1 PHGDH CASKIN2 CLN3 ACRV1 TRPM3 AKAP13 MPC2 HDC ATG12 APOE PRB1 IDH2
COQ8A CLEC4M DTL CACFD1 BCAT2 CYTH1 H2AC11 CDHR1 CREB1 CEP97 CD55 MELK ELOVL5 ATXN10 ERGIC3 RNF34 CANT1 DERA CBLL1 HADHA TMEM258 DCUN1D4 APBA1 ANK1 EDEM3
GHR RRP8 TP53 EP300 AMT CD81 C2CD5 SPACA9 WASHC3 FAM53B PTK2B GYPB RALGDS CLDN7 ATP6V1C1 RGS2 MAGEB2 SCCPDH C5 FBXL6 DPT MBNL2 ACOX1 ADA COL8A2
RASGRF1 SYNGR3 PKP3 APEH CFH GDI2 YME1L1 CASP1 ARIH1 FAS EDDM3B CNOT4 SLC35F6 INVS NR0B2 CEBPD FN1 FBXO9 UFM1 SLC2A6 DPM2 ATP9A COCH EPN2 CHMP1B
TOPBP1 LOXL1 ADRA1A

Down-regulated or lower (85):
ABCE1, ALDH4A1, APMAP, APOA1, APOE, ARMC1, ATXN2L, BCAR3, BCL7A, BNIP3, BRD3OS, C1QA, C1QB, CALHM2, CCNH, CD164, CD320, CDC14B, CFLAR, CMA1, COLQ, COPS7B, COPS8, CXCR5, DDR2,
EDA2R, EYA2, FCGR2C, GNA11, GOLGA1, GRIN1, HGF, HLA-DRA, HNF4A, IGFBP1, ITGB1BP1, KLHL20, LDB3, LIMCH1, NPAS2, NQO2, NR2E3, NRG1, NUCB1, OR10J1, PLEKHH3, PLSCR2, PLXDC1, PLXNA1, PLXNB1,
PODXL, POLR3F, PPP1CA, PRAMEF11, PRX, PTCD1, RASGRP2, REEP4, RGS5, RIMS2, RNASEH2A, RPA1, RPL18, RPL31, RREB1, SERPINB13, SIKE1, SLC22A1, SLC29A1, SLC38A6, SLC38A7, SLC3A2, SNAPC3, SPINK2, SSTR3,
STUM, SYNRG, TAF6, TGFBR2, TRAM2, ZNF362, ZNF821, ZWILCH, ZXDB, ZXDC
